Organism: Homo sapiens
Source: Enrichr library LINCS L1000 Chem Pert
Set type: genes differentially expressed after treatment with a drug or compound
Resource: https://clue.io/

Up-regulated or higher (38):
DSG2 ARHGAP35 IGKC MAIP1 GRID2 IGFBP1 C2CD5 ACKR4 CHRNA9 CBLL1 ALG12 EDA LHFPL6 MTMR7 THAP11 ADAP2 PKLR ANKRD40CL OR10J1 CAPG ENDOU FBXO11 HTR2C CDK10 BAZ2A
NRTN CACTIN ZNF329 NPEPL1 MNAT1 ADH5 ZWINT REEP4 HSD17B11 KAZN BIRC5 HTR3A PPARG

Down-regulated or lower (29):
ARHGAP15 EPB41L3 AGO2 COLGALT2 AQP1 INPP1 NR0B2 MTCL1 AGL BCL10 DIDO1 CCKBR KIF22 ALX3 SEC63 MMP1 LIMK2 EPB41L1 SNHG20 NR0B1 PAGR1 AGPAT1 ATP6V1F INHBA COL4A3
FPGS ALDH18A1 OR2W1 BCKDK

Gene list: CPC014 A375 6H-BRD-U31801276-10.0
